# Dioxin Liver 3 GSE62902

Organism: Mus musculus
Source: Enrichr library RNA-Seq Disease Gene and Drug Signatures from GEO
Set type: genes differentially expressed between conditions of a GEO RNA-seq study
Resource: http://www.ncbi.nlm.nih.gov/geo/

Up-regulated or higher (498):
Aco1, Fbp1, Rps3, Tubb4b, Ldhd, Acad8, Csf1r, Lrrc58, Akr1d1, Hrg, Slc12a6, Ddx5, Serping1, Ugt1a1, Trip12, G6pc1, Mup17, Cyp2c38, Lonp1, Ddx6, Fbxw9, Crp, Parp9, Acot4, Copb2,
Pgap1, Dbt, Ctsb, Actb, Ipo7, Decr2, Atosa, Dst, Itm2b, Dld, Cyp3a44, Selenok, Arl1, Gstm3, Steap4, Atp2a2, Pomp, Nfe2l2, Gbp6, Ctss, Actg1, Serinc1, Ddx3x, Aldh16a1, Pgam1,
Ptgr3, Slc22a26, Gm28661, Tsc22d3, Gcdh, Cyp3a41a, Dcn, Ucp2, Acot3, Calr, Tuba4a, Ubc, Dtx3l, Ppp1r3b, Lipa, Abca6, Tuba1c, Esr1, Ddb1, Pkm, Arg1, Hspd1, Sec16a, Rplp1, Cd1d1,
Elovl5, Gbp10, Zfp36l1, Dnaja1, Csde1, Cyp2d9, Aldh9a1, Eprs1, Comt, Mug2, Hpx, Eif4g1, Hacl1, Pgrmc1, Rab1a, Ghitm, Ldha, Gvin1, Iyd, Tspan31, Ccnd1, Tiparp, Nptx1, Rpl3, Xdh,
Sdc4, Ces2e, Gk, Dynll2, Tm9sf3, Ccs, Morf4l2, Lman1, Mgll, Cpox, Cdh2, Cyp2j5, Sec24a, Ugt1a9, Ces1f, Bkgd, Cyp2c67, Morf4l1, Gm15542, Cpt1a, Mup12, Gdi2, Abcb4, Cyp2a5, Rdh16,
Cyp2d10, Idh1, Hspa9, Ahrr, Gm28439, Por, Cd5l, Trap1, Hacd3, Chd9, Dlst, mt-Atp6, Pebp1, Bltp2, Tmed7, Arl6ip1, Eif4a2, Tdo2, Pcp4l1, Hsd17b4, Rtn4, Tmem176a, Dcxr, Eif1a, Tfrc,
Irgm1, F9, Perp, Csnk1a1, Abhd2, Ganab, Hadh, Ugt2b1, Sult5a1, Caprin1, Cyp2e1, Hsd11b1, Selenbp1, Tmem59, Nnmt, mt-Co2, Gclm, Cyfip2, Irgm2, Slc35d1, Lpl, H2-K1, Eef2, Ly6e, Abcc3,
Aldh6a1, Pepd, Cyp2c69, Aox1, Aldh1l1, Gstp1, Cfi, Serpind1, Aqp1, Aplp2, Il6ra, Eif5, Pik3r1, Akr1c14, P4hb, Actr2, Mdh1, Lpin2, Ctsd, Slc6a6, Gm42927, Uso1, BC005537, Sec23a, Ncoa4,
Upb1, Ttpa, Gpx1, Pzp2, Prlr, Rps9, H6pd, Itih2, 2900026A02Rik, H2-Aa, Rpl13a, Mmp19, Entpd5, Rrbp1, Reln, Timp3, Abhd6, Dmxl2, Plpp3, Uqcrc2, Mup19, Cyp2c68, Hnf4a, Gstt3, Ces1c,
F11, Rplp0, Srpra, Os9, Ugdh, Hsp90b1, C3, Ugt2b36, Atp5f1b, Sult1d1, Slc16a7, Ftl1, Ivd, Nags, Cpb2, Prox1, Hyou1, Noct, AI314180, C8b, H2-D1, Lpgat1, H2-T22, Nucb1, Hspa5,
Il6st, Clec4f, Serpina1a, Htatip2, Dnajb9, Rpl7, Enpp2, Ranbp2, Erap1, Hsd17b2, Hectd2, Cfb, Pank3, Igf1, Hpgd, Col4a3, Txnrd1, Ces2c, Atp13a3, Aldh8a1, Vcp, Psme4, Them7, Mal2, Sult2a2,
Abca8a, Dpp4, Alb, Hsp90aa1, Cd74, Copa, Glul, Cpeb4, Rpl7a, Skp1, Esd, Ces1b, Lcat, Serpina3k, Mup7, Cyb5a, Mup1, Hjurp, Eef1a1, Ctsz, Laptm4a, Ugt3a2, Serpina6, Hmgcr, Derl1,
Slc1a2, Etnk1, Mup2, Slc46a3, Aldh2, Dhcr24, Lars2, Serpina1b, Akr1a1, Ephx1, Ugt2b5, Ctsc, Aqp9, Sord, Nr1i3, Arf1, Top1, Trf, Aldh1b1, Chpt1, Chdh, Myo1b, Eef1b2, Mlec, Erbb3,
Serp1, Oplah, Cyp27a1, Eml4, Abat, Tlcd4, Fabp5, Errfi1, Cltc, Etnppl, C4b, Gsap, Nrep, Mpeg1, Abcd2, Sult2a1, Bsg, Cd36, Saa1, Lrp4, Sel1l, Hdlbp, Bltp3b, Mup18, Iigp1c,
Pcyox1, Itgb1, Exoc3, Nup155, Hadhb, Lrp1, Serpinb6a, Tsku, A1cf, Cyp3a11, Cyp1b1, Lypla1, Tcf4, Lrtm1, Lmo7, Bhmt2, Hadha, Acsf2, Saa4, Cox6a1, Cth, Nampt, Aldh7a1, Sod2, Secisbp2l,
BC023105, Acox2, Man2b1, Scp2, Sdr42e1, Rps27a, F5, Rpl9, Iigp1, Ctnna1, Cyp2c29, Tmsb4x, Rpl6, Slc22a1, Mup15, Tapt1, Cyp2c37, Ssr3, Pdia3, Tgtp1, Rpl10, Gulo, Ssr1, Ptprb, Chchd2,
Slc6a12, Atl2, Fmo5, Arl5a, Ccdc47, Arcn1, Sardh, Cyp2b10, Ces1g, Qsox1, Atxn1, Eif3j2, Cyp2c54, Hsp90ab1, Tm9sf2, Ly6a, Hsd17b6, H2-Eb1, BC089597, Cyp1a1, Pigr, Gbp7, Nucleolin, Dhrs1, Aldh4a1,
F13b, Prodh, Eif5a, Abca1, Ugt2b34, Pgk1, Coasy, Cyp4v3, Rps3a1, Gjb2, Gstp2, Hspa8, Canx, Dstn, Antxr2, Eif4a1, Man1a, Rack1, Tmem176b, Serinc3, Pabpc1, Rps7-ps3, Gclc, Acadsb, Fmo3,
Cp, Lap3, Mmut, Rps4x, Oat, Col14a1, Ugt1a6a, Serpina1d, Mup9, Deptor, Aox3, Sec61a1, Cyp7a1, H2-T23, Atp5f1a, Mfsd1, C8a, Apob, Tmem86b, Selenot, Ugt2b35, Itih1, Ak2, Stat1, Sfxn1,
Plcg1, Fth1, H2-Ab1, Rpl4, Sppl2a, Rmdn3, Herpud1, Vtn, Larp4, Rps18, Kyat3, Ubb, Angptl3, Pbld2, Eif3a, Psap, Suclg1, Edem1, Cyp2f2, Igtp, Mia2, Cyp2c50, Bnip3

Down-regulated or lower (496):
Tedc2, Depp1, Aacs, Aadac, Aass, Abcb11, Abcc6, Abcd3, Abcg5, Abcg8, Acaa1b, Acaa2, Acaca, Acacb, Acadl, Acat3, Acbd5, Acly, Acnat2, Aco2, Acot12, Acox1, Acsl1, Acsl5, Acsm1,
Acsm3, Acss2, Adh1, Adh4, Adk, Afmid, Agmat, Agpat2, Agt, Agxt, Ahcy, Ahsg, Akr1c20, Akr1c6, Alad, Aldh1a1, Aldh3a2, Aldob, Ambp, Amdhd1, Ang, Angptl4, Anks4b, Anp32a, Anpep,
Apcs, Apoa1, Apoa2, Apoa4, Apoa5, Apoc1, Apoc2, Apoc3, Apoc4, Apoe, Apof, Apoh, Apon, Aqp8, Arrdc3, Asgr1, Asl, Aspg, Ass1, Atf5, Atp5f1e, Atp5mc1, Atp5mc3, Atp5mg, Atp5pd,
Atp5pf, Azgp1, Azin1, B2m, Bckdha, Bhlhe40, Bhmt, C130074G19Rik, C1s1, C2cd2, C4bp, Ca3, Camk1d, Camk2n1, Ca14, Ca8, Carhsp1, Cat, Cbs, Ccl9, Cd81, Cdo1, Cebpa, Ces1d, Ces2a,
Ces3a, Ces3b, Cfh, Chchd10, Chp1, Chrna4, Cisd1, Clec2d, Clmn, Clu, Cmbl, Cmtm8, Cnbp, Col18a1, Cox5b, Cox6c, Cox7a2, Cox7c, Cpn1, Cps1, Crat, Csad, Ctnnb1, Ctsl, Cyb5b,
Cyb5r3, Cyp17a1, Cyp2a22, Cyp2a4, Cyp2b13, Cyp2b9, Cyp2c70, Cyp2d26, Cyp2d40, Cyp3a25, Cyp3a59, Cyp4a10, Cyp4a14, Cyp4f15, Cyp51, Cyp8b1, Cyth1, Dbi, Dbp, Dcaf11, Ddt, Derl2, Dgat2, Dhcr7, Dio1,
Dpyd, Dsg1c, Ebp, Ebpl, Echdc2, Eci2, Egfr, Ehhadh, Eif4b, Elovl2, Elovl6, Eno1, Enpep, Entpd8, Epas1, Ephx2, Etfb, Etnk2, F7, Fabp1, Fads1, Fads2, Fads3, Fasn, Fbxo21,
Fdps, Fga, Fgb, Fgf1, Fgg, Fgl1, Fkbp8, Fh1, Fmo2, Fn1, Fnip2, Ftcd, Fxyd1, Gamt, Gapdh, Gbe1, Gc, Gcgr, Gckr, Gfra1, Ghr, Gjb1, Gldc, Glo1, Gls2,
Glt1d1, Glud1, Atp6-ps, Mtrnr2l7, Gm20708, GM20721, GM28046, Gm28438, Gm29216, Apoc2l, Cfhr4, Gm4952, Gm8355, Gnat1, Gnmt, Got1, Got2, Gpam, Gpcpd1, Gpd2, Gpt2, Grn, Gsta3, Gstm1, Gstm6,
Gstm7, Gstt1, Gys2, H1f0, H2-Q10, Haao, Hal, Hamp, Hamp2, Hao1, Hao2, Hebp1, Hgd, Hibadh, Hmgb1, Hmgcs1, Hmgcs2, Hp, Hpd, Hs6st1, Hsd17b10, Hsd17b11, Hsd3b7, Hsdl2, Hspb8,
Hyi, Hykk, Ifi27, Ifitm2, Ifitm3, Igfbp2, Igfbp4, Il1rap, Inmt, Insig1, Itih4, Khk, Kif1b, Kif1c, Klf10, Klf15, Klhdc7a, Klkb1, Kmo, Kng1, Kng2, Krt18, Kynu, Lect2, Lgals9,
Lipc, Lpcat3, Lpin1, Lss, Luc7l2, Mafg, Maob, Mat1a, Mbl2, Mcfd2, Me1, Me3, Slc60a2a, Mgst1, Mid1ip1, Miga1, Mknk2, Mlxipl, Mmd2, Mpc2, Mrfap1, Msmo1, mt-Co1, mt-Co3, mt-Cytb,
mt-Nd1, mt-Nd2, mt-Nd3, mt-Nd4, mt-Nd5, mt-Nd6, Mt1, Mt2, Mtss1, Mttp, Mug3-ps, Mug1, Mup10, Mup11, Mup13, Mup14, Naa50, Nat8f1, Nat8f2, Ndrg2, Ndufa13, Ndufb10, Ndufv2, Nit2, Nnt,
Npc1, Nr1d1, Nr1d2, Nrbp2, Nsd3, Oaf, Oaz1, Orm1, Osbpl1a, Otc, Pah, Paics, Pank1, Paox, Papss2, Paqr9, Pck1, Pctp, Pcyt2, Pdcd4, Pdhb, Pdk1, Pecr, Pemt, Per3,
Pglyrp2, Phlda1, Phldb2, Phyh, Gpi1, Pipox, Pklr, Pla1a, Plekha6, Plg, Plin2, Pls3, Pnpla7, Pon1, Ppp2r5a, Prdx6, Proz, Prxl2a, Ptms, Ptp4a1, Pygl, Qdpr, Qprt, Rarres2, Rcl1,
Rdh11, Rdh7, Rdh9, Rdx, Reep6, Rgn, Rgs16, Rida, Rmnd5a, Rnase4, Rnf103, Rnf152, Rnf169, RP24-560O24, Rps2, Rsrp1, Samm50, Sc5d, Scap, Scd1, Sdc1, Sdc2, Sdhd, Sds, Selenop,
Sema4a, Sema4g, Sephs2, Serpina1c, Serpina1e, Serpina3m, Serpina7, Serpinc1, Serpinf1, Serpinf2, Sgk2, Shmt1, Slc10a1, Slc16a10, Slc17a2, Slc17a3, Slc17a4, Slc19a2, Slc22a23, Slc22a30, Slc25a44, Slc25a47, Slc25a51, Slc27a2, Slc27a5,
Slc29a1, Slc2a2, Slc35e2, Slc38a2, Slc38a3, Slc38a4, Slc39a14, Slc4a4, Slc6a13, Slc7a2, Slco1a1, Slco1a4, Slco1b2, Smoc1, Sod1, Sptbn2, Sqle, Srebf1, Srsf5, St3gal5, St6gal1, St6galnac6, Stard10, Stard4, Stra6l,
Sult1a1, Sult2a7, Sult2a8, Sult3a1, Suox, Taf15, Tat, Tcea3, Hc, Tecr, Tef, Thrsp, Tk1, Tkfc, Tlcd1, Tlcd2, Tle5, Tmem106b, Tmem150a, Tmem205, Tmem25, Tmem256, Tmprss6, Tns1, Tob1,
Tprkb, Tpt1, Tst, Ttc36, Ttc38, Ttc39c, Ttr, Tymp, Ugp2, Ugt1a5, Ulk1, Uox, Uqcrb, Uqcrq, Uroc1, Vegfa, Vnn1, Wfdc21, Xiap, Zfand4, Zfand6

Study: GSE62902
